Organism: Homo sapiens
Source: Harmonizome dataset LINCS L1000 CMAP Signatures of Differentially Expressed Genes for Small Molecules
Set type: small molecule perturbation
Association: gene-small molecule associations by differential expression of gene following small molecule perturbation
Measurement: gene expression by L1000 assay

Increased expression (137):
BMP2, IFRD1, DST, MAP1B, NPC1, CXCL8, AARS1, PMAIP1, NR4A2, MAP7, GSDME, XIST, PCK2, SOX4, ARHGAP29, KLF6, UBR4, HBEGF, HNRNPDL, SELE, CDC42BPA, INSIG1, KCNK1, RGCC, DUSP4,
IRS2, MYO6, VEGFA, GATA6, CITED2, TNIP1, ATF3, MS4A1, ALCAM, SMAD3, GALNT7, DDIT4, NEB, PPP1R15A, ADRB2, SIAH2, DUSP5, 1060P11.3, KLK5, ATF4, ASNS, NAMPT, CEP15, LARP6, AREG,
PLK2, GTPBP2, EFNB2, GRB10, FLNB, MACF1, AZGP1, CHAC1, BTG1, HES1, PTGS2, RELB, TSC22D1, CEBPB, ME1, TNFAIP3, CREB5, PHGDH, SLC7A11, NOTCH2NLA, ITPRID2, ABCC4, BASP1, GADD45A, SERPINB2,
SLC3A2, FHL2, GULP1, FOXO3, NIBAN1, SLC7A5, APOBEC3B, HECA, CTH, FOSL1, STC2, PAPSS2, TFF1, G0S2, TRIB3, DUSP1, NUPR1, TNFRSF21, TM4SF4, KYNU, MAFF, TES, GDF15, AMOTL2, PRSS2,
ANXA3, AGR2, DDIT3, ARL4C, KLF4, XBP1, SOX9, CHIC2, FOSL2, IFI27, CARS1, PLCB1, YARS1, TSC22D3, RRP12, NFIL3, TARS1, CD40, MYOF, HMGCS1, JUN, ADAT1, BIK, SERPINE2, ELF5,
MYC, IER3, PHLDA1, EREG, CD55, TIPARP, LDLR, TFAP2A, DNMBP, TXNRD1, TNFAIP6, CLDN4

Decreased expression (57):
- ACSL5 (acyl-CoA synthetase long chain family member 5)
- B3GNT1
- BAG3 (BAG cochaperone 3)
- C3 (complement C3)
- CA12 (carbonic anhydrase 12)
- CALM1 (calmodulin 1)
- CHCHD7 (coiled-coil-helix-coiled-coil-helix domain containing 7)
- CKS2 (CDC28 protein kinase regulatory subunit 2)
- CLEC2B (C-type lectin domain family 2 member B)
- COX11 (cytochrome c oxidase copper chaperone COX11)
- CTSB (cathepsin B)
- CXADR (CXADR cell adhesion molecule)
- DACH1 (dachshund family transcription factor 1)
- DACT1 (dishevelled binding antagonist of beta catenin 1)
- DHRS2 (dehydrogenase/reductase 2)
- DNAJA1 (DnaJ heat shock protein family (Hsp40) member A1)
- DTX4 (deltex E3 ubiquitin ligase 4)
- EMP2 (epithelial membrane protein 2)
- ERBB2 (erb-b2 receptor tyrosine kinase 2)
- FASTKD5 (FASTK mitochondrial RNA regulator 5)
- FBLN1 (fibulin 1)
- FGFR3 (fibroblast growth factor receptor 3)
- FYB1 (FYN binding protein 1)
- GJA1 (gap junction protein alpha 1)
- GLUL (glutamate-ammonia ligase)
- HLA-DQA1 (major histocompatibility complex, class II, DQ alpha 1)
- HLA-DQB1 (major histocompatibility complex, class II, DQ beta 1)
- HPGD (15-hydroxyprostaglandin dehydrogenase)
- HSD11B2 (hydroxysteroid 11-beta dehydrogenase 2)
- HSPA1A (heat shock protein family A (Hsp70) member 1A)
- ID3 (inhibitor of DNA binding 3)
- ITM2C (integral membrane protein 2C)
- LEPROT (leptin receptor overlapping transcript)
- LPL (lipoprotein lipase)
- MCAM (melanoma cell adhesion molecule)
- MDFIC (MyoD family inhibitor domain containing)
- MECOM (MDS1 and EVI1 complex locus)
- MLEC (malectin)
- NARF (nuclear prelamin A recognition factor)
- NOTCH1 (notch receptor 1)
- PDXK (pyridoxal kinase)
- PSRC1 (proline and serine rich coiled-coil 1)
- RCN2 (reticulocalbin 2)
- RGS2 (regulator of G protein signaling 2)
- RPS4Y1 (ribosomal protein S4 Y-linked 1)
- RPS6KA1 (ribosomal protein S6 kinase A1)
- RXRA (retinoid X receptor alpha)
- SELENOP (selenoprotein P)
- SERPINF1 (serpin family F member 1)
- SERPINH1 (serpin family H member 1)
- SKP2 (S-phase kinase associated protein 2)
- THY1 (Thy-1 cell surface antigen)
- TMT1A (thiol methyltransferase 1A)
- TNS1 (tensin 1)
- TRIM22 (tripartite motif containing 22)
- TSPAN13 (tetraspanin 13)
- UNC119B (unc-119 lipid binding chaperone B)

Gene list: BRD-K43620258_3,5-dichloro-2-hydroxy-N-(2-methoxy-5-phenylphenyl)benzenesulfonamide_HT115_6.0_h_80.0_um
